# Microbiome Communication Susceptibility Amebiasis GSE121503 1

Organism: Mus musculus
Source: Enrichr library RNAseq Automatic GEO Signatures Mouse
Set type: genes differentially expressed between conditions of a GEO RNA-seq study

Up-regulated or higher (250):
Nsg1, Mmut, Aar2, Elk1, Atp6v0e2, Gm11745, Tefm, Mtmr7, Ccnc, Fundc2, Col6a5, Csgalnact1, Irf1, Insrr, Dll3, Vamp4, Plppr4, Tmem134, Cdc42se1, Zfp120, Styx, Exog, Tmem161a, Gm14857, Dtwd1,
Gm20517, Alkbh2, Cacng4, Cpvl, Efemp1, Bcl2l11, Poln, Creb5, Sack1a, Micall2, Gpr162, Slc25a26, Klf10, Herpud1, Gm14418, Tmeff2, Lmbr1, Kcnj10, Sema3e, Aida, Pja2, Klhl7, Lrrc2, Ttyh2, Tmem60,
Ptgs2, Strc, Aldh3a1, Gpr20, Rita1, Ripk2, Gstm6, Oas3, Ier5, Gm5049, Gm6345, Adtrp, Gm11362, Sned1, Ifi44, Nap1l5, Tmem161b, B930094E09Rik, Map2k4, Igkv3-12, Gm7331, Gm16199, Igkc, Trib3, P2ry10,
Gm4875, Timm8a1, Ca8, Cdk15, Xrra1, Btnl10, Iglc3, Tac1, Morn2, Iglc2, Ddn, Marchf2, Chic1, Adamtsl4, Aldh1a7, Tmem243, Zfp959, Ccdc17, Mrpl9, Cryz, Atp7a, Bcdin3d, Rhbdl3, Gm14542, Prg4,
Ksr2, Arvcf, 4930524J08Rik, Cpeb3, Sgk1, Pde4b, S100pbp, Gpr155, Zbed6, Katnal1, Gm10232, Phkg1, Gfi1b, Prpf3, Tuba3b, Metap1, Gapdhrt, 7530428D23Rik, Anks6, Engase, Eed, Zfp811, Chn2, Med31, Robo4,
Gnaz, H2-Ob, Igkv4-59, Il1rl1, Zcchc3, Mras, Ctsw, Zfp772, Zfp54, Gm5846, Lekr1, St6galnac3, Slc22a21, Ccng2, Uchl4, Amt, Eral1, Trpv3, Fgd6, Slc45a3, Slc18b1, Kctd11, Gpank1, Ugt1a5, Dolpp1,
Iigp1c, Tex30, Grap2, Purg, Sesn2, Slamf1, Ell2, Prickle3, Spmip8, Fzd5, Chchd2l2, Pakap, Sez6l2, Acsl4, Esco1, Trpc6, Csmd2, Unc119, Gm12804, Gpr35, Trim62, Il18r1, Iba57, Cr2, Mef2c,
Gm6563, Matn4, Crp, Mxd1, Gm17067, Tor3a, D930020B18Rik, Cyp2d26, Hexim1, Chodl, Pcyt1b, 2410004B18Rik, Cgref1, Rbm18, Wdr47, Tnip3, L1cam, Tspan13, Gabbr1, Shoc2, Mex3b, Jchain, Gm13886, Gm9227, Gm8797,
Gm9726, Ripply3, Drp2, Rnf145, Nadsyn1, Spire1, Zdhhc14, Pcgf2, Cntd1, Tada2b, GM42641, Tasl, Gvin-ps2, Peli1, Nxph4, Nxt2, Gm13302, Oip5, Igkv6-15, Sv2c, Mmgt2, Gm4297, Rims3, Snrnp48, Dpm1,
Gprin3, Nsun4, Scn3a, Mmrn1, Nsg2, Prr29, Ighj3, Mnat1, Stox1, Slc38a2, Sat2, Cdk20, Gm44054, Utp14b, Gm15185, Alpk3, Kras, Gm8770, Ppp1r3e, 3110070M22Rik, Enho, Psmb11, Slc38a5, Osr2, Nr2c1

Down-regulated or lower (250):
3110053B16Rik 4930465K10Rik A430005L14Rik A630073D07Rik Aaas Abca3 Abca9 Abraxas1 AC109138.1 Adprh Akip1 Alg5 Alkbh3 Angptl3 Apba1 Aph1b Apol6 Arhgap31 Arpc1b Atosa Atp23 Atp6v1c1 B3galt4 Batf Batf3
Becn1 Bend3 Bloc1s4 Bnip1 Bola3 Brf2 Btd Btnl12 Cables2 Calhm6 Caln1 Carns1 Ccdc166 Ccdc181 Cd200r3 Cdc42ep3 Cdca3 Cebpzos Ces1g Cfap68 Chst12 Chst14 Ciz1 Cmc4 Cnpy3
Coq5 Csrp3 Ctps1 Cyb561d2 Dcp1b Defa42 Dhcr7 Dpf1 Dpm2 Dusp18 Dynlt1f Eea1 Eif1ad19 Eif2b2 Eif4a-ps4 Elac2 Enoph1 F8 Faap24 Fam204a Fance Fbxl12 Fcf1 Fcor Fhdc1
Fkbp1b Fnip2 Fxn Fzd8 Gad2 Galk2 Gas2 Gata5 Gins2 Gli3 Gm10108 Gm13204 Gm14239 Gm14325 Gm14388 Gm14421 Gm15369 Gm15801 Gm15824 Gm2163 Gm38393 Gm4353 Gm4459 Gm4654 Gm4724
Gm6680 Gm6877 Gm8369 Gm8783 Gramd1c Gstm4 Hcn3 Hdac6 Hdhd2 Hemk1 Hirip3 Hpse Hsh2d I830077J02Rik Ifi208 Ifi211 Igflr1 Il33 Iqcg Ivd Jazf1 Jrk Klhl8 Lmo1 Lrrc27
Lrrc49 Lsm10 Lsm5 Ly86 Map2k7 Met Mfap3l Mfsd1 Mrpl22 Mrps33 Mthfsl Mzt2 Naa20 Nbn Ncoa5 Nfkbib Nmb Nme6 Nox1 Nrde2 Nrk Nufip1 Omd Opcml P2ry2
Pcdhga7 Pced1b Pdf Phf10 Phf11d Phlpp2 Pin1 Pja1 Pla2r1 Pld4 Poc5 Podnl1 Poll Pop4 Ppp1r3d Prpf31 Prrc1 Psmc3ip Rassf8 Rdh5 Ric3 Rimbp3 Ring1 Rmp24 Rnaseh2c
Rnd2 Rnf180 RP24-370L8.11 Rpl27 Rps18-ps3 Rrp1 Rrp36 Rtl8b Rtn1 Rufy1 Ruvbl1 Ryr3 S100a3 Samd1 Sap18 Sav1 Sdf2l1 Sec24d Sec31a Sft2d1 Sh2b2 Siah1b Siva1 Slc16a7 Slc35d1
Slc39a13 Slc6a18 Spaca4 Spryd4 Srsf4 Ssna1 Tbc1d4 Tcf19 Terf2 Tesl1 Thap1 Thtpa Tmem267 Tmem35b Tnfsfm13 Tnni2 Trappc12 Trmt1 Trmt10a Tsacc Tspan5 Ttc12 Ttll9 Tvp23a Ubox5
Ubxn2a Ufsp2 Ugt1a6b Vps53 Wdr5b Wnt2b Zbtb14 Zbtb3 Zdhhc6 Zfand4 Zfp119b Zfp180 Zfp202 Zfp27 Zfp362 Zfp39 Zfp429 Zfp438 Zfp523 Zfp628 Zfp639 Zfp738 Zfpl1 Zmat5 Zxda

Study: GSE121503
